Organism: Homo sapiens
Source: Enrichr library LINCS L1000 Chem Pert
Set type: genes differentially expressed after treatment with a drug or compound
Resource: https://clue.io/

Up-regulated or higher (87):
ABI2, ACD, ADCK2, APMAP, ARID4B, ASS1, ATG9A, BAHCC1, CBLL1, CCL5, CDC14B, CEND1, CEP76, COLGALT2, COPS7B, CPD, CRYGB, CUL9, DECR2, DEFB1, DEPTOR, DPF2, DTX2, DYNLT3, EDEM1,
ENPP1, EPS8, ESR1, FBXO9, GAPDH, HACL2, HFE, HHLA1, HLA-DRA, HUNK, HUS1, IGFBP1, IGHM, IGHMBP2, IL16, ITGB1BP1, ITM2B, KAT8, KAZN, KIF22, KLHL9, KPNB1, KRT4, MARS1, MBNL1,
MLEC, NCAPD2, NEMP1, NPBWR2, NPEPL1, NPHP4, NR4A2, NSUN6, PAH, PCLAF, PKLR, PLCE1, PLEKHH3, PMP22, PPP1CA, PRAMEF11, PTMA, REEP4, RELB, RETSAT, RPA1, RREB1, SIGLEC8, SLC25A13, SMC3,
SPICE1, TAFAZZIN, TANK, TAPBPL, TBC1D1, TCF21, TEAD3, UGDH, USP15, WASHC5, WNT7A, WSB2

Down-regulated or lower (43):
BABAM2, CPNE6, ZNF862, ASMT, ATP4A, CSGALNACT2, DEPDC5, TPD52L2, ADGRB1, BAHD1, ATXN7L1, DNAL4, ACTG1, CPS1, AMBP, BEX4, CELF2, PRKAR1A, SGCB, TSPAN3, CSNK2A1, CENPC, ADCY2, EML3, ARHGAP25,
EIF2S2, BCL7A, ACYP2, CPS1-IT1, ARMCX6, BLVRA, CBFA2T2, CSPG4, CHST3, HEMK1, ASAP3, GRK3, GULP1, ABHD5, DYNLL1, HFE, HRH3, CEP85

Gene list: CPC002 HA1E 6H-oxybenzone-10.0
